Vemurafenib A375 6hr-0.1uM GSE64741
Homo sapiens, Enrichr library RNA-Seq Disease Gene and Drug Signatures from GEO

Study: GSE64741
Set type: genes differentially expressed between conditions of a GEO RNA-seq study
Resource: http://www.ncbi.nlm.nih.gov/geo/

Up-regulated or higher (497):
MORF4L1 OGA NCAPD2 COPG1 LIMCH1 LAMP2 NRDC TSPAN3 ASNS MLEC CALU TRMT1L SLC35A4 P4HB THBS1 CNP SLC25A4 PGD ASPM ERGIC3 ANKFY1 SLC35E2B CAPG MACIR GHITM
FTL JPH1 SCAF11 MT-ATP8 SREBF1 MARVELD1 GLG1 SRXN1 HDLBP HSPA5 MTRNR2L8 ATP6V1B2 IMPDH2 SMC4 BMF RBBP4 GPR107 ARMC9 TOP2A RHOA NR3C1 CSDE1 TXLNA FADS1 C6orf62
HMGCS1 CIC SPTBN1 PSAP NNT EIF2S3 EEF2 STARD13 TCAF1 KEAP1 ATF7IP MAF VPS41 SON H3-3B OS9 TRIM16 ATP6V0D1 TPX2 PTMS RRBP1 QARS PYGL DDX17 TUBB3
MAZ MDM2 CD109 SARS1 SND1 LYPD1 MEF2C TMBIM6 HMGB2 PDE1C SRCAP YARS1 CHTF8 KIDINS220 CANX DYNLL2 RAP2A ACADVL GRN PABPC4 MTRNR2L1 HLA-DPA1 MT-ND4L EIF4B TNPO3
RP11-726G1 IFI16 CKAP2 KLHL12 XPOT KDM4A PRKAG1 SOD2 RHOBTB3 YWHAQ C5orf24 LARP1 VCP NUCKS1 ANXA5 PTGES3 CS PLXNB2 NONO SORBS1 TOMM70 RPS24 NXF1 PTEN MAGED1
ZBTB44 TEX261 CTNND1 HNRNPH2 MT-ND1 AHNAK SZRD1 EPRS1 GLMP WARS1 CDKN1A PYGO2 PPP2R1A SPOCK1 PLP1 PCBP2 EIF3L UPF1 NUMA1 ADD3 RCC1L WNK1 SAE1 ADI1 ADD1
NARS1 GBA1 MT-ND4 PCDH10 TMEM129 RPN2 USP19 AP1G1 USP34 GOLM1 SIPA1L2 FTH1 CLTC CSNK1A1 MFSD12 DAG1 NEDD4 GRM8 SCD ETS1 AHCYL1 LAMP1 SMC1A ALDH1L2 SMG7
NDUFS2 HADHA MYL6 CD46 UBTF RPS18 CTNNA1 EEF1A1 CDKN2C MIA3 XPC G6PD PRSS23 HMG20B GNPDA1 GARS1 ANKRD28 IPO9 QKI DHCR24 PHGDH SRSF6 SLC25A3 MTOR MMP24OS
RBM3 ZC3HAV1 RDX UBA1 ATP5F1A PRRC2A ST8SIA4 STAT3 AC104057 PLEKHM2 SEC31A PABPN1 FLNA DHFR TRA2A SF3B3 CIRBP CLCN7 CDH13 ENAH CEP164 CNN3 RPL28 CAVIN1 ABCC2
TRIM2 ARHGEF9 SLFN5 GOLGB1 TRIM44 MCM4 MT-ND2 HMGCR PDPR TARS1 MTATP6P1 AP2M1 PRPF8 LARS1 AP2B1 KLHL9 CTSD ATXN7L3B INSIG1 STAT1 NSD1 ARFGAP2 MAP2K2 COPB2 MAVS
PDCD6IP UBAP2L PREPL FUBP1 EI24 ATP2A2 MTHFD2 TBC1D9B TNPO1 CALR PDE4DIP ATP1B1 GTF2I CLIC4 SLC7A5 MTRNR2L12 PRRC2B FAM120A GPNMB EWSR1 ARCN1 ANK3 CERT1 ACTG1 ABCC4
HCFC1 DDX6 AHRR AP000769 MT-ND5 SCARB1 GULP1 BLOC1S6 NPEPPS CENPF CCNG1 H6PD ZKSCAN1 MT-CO3 MIMS2 SPTAN1 PRKCSH BCLAF1 HLA-DRA RAB7A SREBF2 CNOT1 SEC61A1 MKI67 VAT1
YWHAB COPB1 SDHC CLIP4 GNS DDB2 HEXIM1 PDIA3 EHD4 AKT1S1 CKAP5 IARS1 INPP4B PEBP1 ATF4 ZFR CALD1 ATRX TMED10 ACTB TRIM28 VPS39 MCC FAT1 HSP90AA1
ACTR2 CITED2 FMNL2 CD74 JUN DLD GPC1 F2R CLCN3 MT-CYB ZEB2 HUWE1 SEC24C SRRM2 VCL XPO1 MAP4 TAX1BP3 BRD8 TAF15 CDC25B CAND1 USP22 SLC7A1 ASH1L
DHX38 PPT1 TXNRD1 ROBO1 DYNLL1 HMOX1 WDR6 PCDHGC3 PPP1CC TIMP2 EIF4G1 PCYT1A RPS6 INCENP RPS17 TTC17 NUDCD3 GPI PCNX3 H1-10 ARL6IP5 HNRNPUL2 OGT ZNF664 TUBA1A
TNS3 ATP6AP1 TLN1 SURF4 LGALS3BP POFUT1 MMP2 HMGN2 SLC23A2 PSPH FBXL5 ILF3 CLSTN1 SRSF5 WWP2 NCOA4 TMEM230 ZNF207 BCAT1 FUS C6orf89 VGLL4 KIF11 TAC1 CAPRIN1
NCSTN RPS2 RPL4 GYG1 RPL11 ATP6V1A TRIM25 SEMA3C NAP1L1 LENG8 NFIX PPP1CB AARS1 TXNIP PSMB4 RPL6 AC010970 IRS2 ARL6IP1 MYOF YWHAZ ZRANB2 SYNM RPS4X EPS8
GANAB CASC3 SLC3A2 DYNC1LI2 POLR2A KIF20A MYH9 UNC119B RTN3 DCAF8 CALM3 WIPF2 PSAT1 NQO1 COPZ1 FOXD3 HP1BP3 ELF1 H1-0 TKT SLC1A4 MARS1 ALCAM PAFAH1B1 CTSA
ACSL1 ZNF608 MT-ATP6 CEP250 DAZAP2 GAS7 SKP1 DDR2 BRD2 RNF20 CD164 RASAL2 NUP188 TPT1 AGRN SQSTM1 CYP1B1 RPS3 GDA SF3B2 GPAT3 CREG1 NIBAN1 SHMT2 NFE2L1
ADAR MT-CO2 PRDX1 LRPPRC DUSP3 CD59 TTYH3 ADNP GBF1 ANKRD52 RPS23 THRAP3 RALGPS2 LUC7L3 ANP32B CLIP1 SUPT6H PRKCD ABL2 PABPC1 MVP B2M

Down-regulated or lower (498):
MYBBP1A, RHOC, SLC43A3, MRPS6, CTNNBIP1, ASPH, MLX, HK2, ETV1, RPS6KA3, TMSB10, ITGB5, HDGF, LOXL3, TSPAN14, RASSF8, VASP, ANXA11, HLA-C, PKM, CDC37, SLC25A32, SMAD3, TIMP3, MRPS30,
TRAF1, MYO1E, FRMD4A, PRDX3, PLIN2, LTBP3, ELK3, PLAT, CDK6, RPL35, IRAK1, CHMP5, TUBA1C, RPS14, DKC1, BCAR3, GDI1, PRNP, MCAM, SLC1A1, PRMT1, FBXO27, ITGA5, STC1, MAFF,
AKT3, UBA2, INPP5F, NBPF14, SH3PXD2A, MCM7, UAP1, IL13RA2, SIRPB1, UCHL5, ARNT2, FASN, ACSS2, EIF4EBP1, NFKB2, DDX21, FZD7, WWTR1, GNB1, ETV5, RXRG, RPS21, HOXB2, PDLIM4, LY6E,
MTAP, EPHA2, ITPR3, HSPD1, ARHGDIA, FZD1, B3GNT7, PFKP, S100A6, ATP13A3, ETV4, STK24, CDK2AP1, SNTB1, RIPK4, SNX9, NR4A1, ILF2, RND3, TRNP1, TFAP2B, ITGA3, PPFIBP1, RAN, UBN1,
RPL8, TCF7L2, RSL1D1, MACF1, NHERF2, ISG20, PHLDB1, DAP, MAT2A, SPATS2L, RBPJ, HIVEP3, BAG3, ITGA6, DOT1L, FSCN1, PXN, DUSP6, LDLR, RPL3, ANTXR2, GLUD1, IGF2BP2, MAGEA4, EGR3,
S100A11, AGAP3, MET, GPRC5A, RPL13, LRATD2, TBX3, PRKAR1A, RPL13A, USP53, GPR153, EDNRB, GNG4, MOSMO, AFAP1, TRIM8, ITPRIP, NOP16, GNE, SPRY2, RPS6KA1, SRC, CTHRC1, ADAMTS1, S100A13,
EDEM1, COL4A2, NME1, ST6GAL1, CCT5, CACYBP, ARHGAP12, TWF2, TM4SF1, S100A10, RPS7, POMP, JUNB, SOX11, MANSC1, MCL1, SLCO4A1, CTSC, FHOD1, DDIT4, BRIX1, NEDD4L, HR, PFKFB4, ST3GAL4,
DUSP5, MIF, FXYD3, CHSY1, ERBB3, RPL29, UCN2, ENTPD6, CCT3, NAA50, LGALS1, UBALD2, RPS10, SGK1, RPL27, PLAUR, PTPA, GSN, DBN1, HNRNPA2B1, ENO1, PXYLP1, NUP50, KIF21B, AGO2,
RNF157, STX1A, LMNA, YRDC, TPM3, LAMA4, ANKRD50, IFNGR2, HSPH1, SLC25A6, CEMIP, SFRP1, RPS15A, SLC6A15, FST, PPIA, TRAF4, SERTAD4, MAPKAPK2, PHF10, NACC1, TNFRSF21, SOX5, NAB2, SLK,
TNFRSF12A, PPP1R18, METTL13, TSPAN13, TGFA, MAP2K3, PGAM1, ANO1, AKAP12, NOLC1, GNG12, COL4A1, FURIN, C1QBP, TLE5, NDRG1, EIF1, HNRNPDL, SH2B3, ACSL3, NOC2L, PGK1, TRIB2, PRELID3B, G3BP1,
TOP1, AL513122, NUCLEOLIN, SPRY4, GATAD2A, RPS5, LIF, CHCHD2, TFB2M, DDX5, HNRNPA1, EGR1, ANP32A, ASAP3, SLC26A2, DYNLT3, FARSA, STK10, SAV1, RPL24, TINAGL1, DDX46, RAI1, TMEM158, KIAA0040,
TBC1D4, EYA1, GAPDH, MICAL3, YAP1, COTL1, HIPK2, RPL9P8, S100A4, NET1, AEN, PUM3, BZW1, TGIF1, UBE2N, SLC4A7, DCBLD2, FXYD5, ITGB3, SEMA3B, MSN, FAU, CTSZ, CDC42EP3, DDX3X,
KCTD15, FKBP4, IL6ST, TUBB, PYGB, HMGB1, EMP1, KIFC3, PHLDA1, SNTB2, B4GALT5, EHBP1L1, RBMX, GNAS, ANXA1, ATP2B1, PHF19, ACTN4, RASA3, IVNS1ABP, PFKFB3, MEX3C, NT5E, SSH1, SOX10,
UBB, POU2F1, SNRPB, CCT2, MARCKSL1, ZDHHC20, IL24, TMX4, PSMB7, HMGA1, GSTO1, HSPA8, GNL3, HPCAL1, PKN1, WDR43, IGFBP3, EMILIN1, IRF2BPL, PFDN2, HNRNPK, HLA-B, HK1, PAICS, B4GALT6,
ST3GAL1, PTPN12, BTG1, TIMP1, FAM3C, ANKH, ACTN1, NOP56, TPI1, ADGRG1, NR4A2, NPAS2, LAMB1, SHC1, VGF, WIPF1, PHLDA2, ITPRID2, CCND1, PTGES, NIPAL3, SLC5A3, SEMA4C, NFATC2, SDC3,
MYADM, MMP14, CSPG4, AMOTL1, CDCA4, ADRM1, PHC2, EIF5A, RPL37, ACOT7, LDHA, GSK3B, IER2, TFAP2C, PPM1G, PIM3, PTMA, HMCN1, RPL10, GRAMD1B, SLC20A1, CLIC1, ZFP36L1, AXL, DVL1,
RAP1B, FOSL1, PTP4A1, CBX3, RPS11, LYPLA2, EIF4A1, KRT18, PRRX1, ISG20L2, SERBP1, PTPRJ, HAPLN1, CCT6A, ATG101, ITGB1, UBE2M, UHRF1, GSPT1, SNRPB2, TBL1X, PLEKHG5, NME2, INHBA, IGF2BP3,
SNX8, PFN1, MOK, ITGA1, NHSL1, LRP8, UTP4, TUBA1B, ZCCHC24, CEMIP2, ATP1A1, HNRNPAB, WNK4, UBASH3B, NES, CMTM7, SYTL5, PLEC, CD55, LTAP1, NOTCH2NLA, TLR4, RNF145, TANC2, FGFRL1,
S100A16, KCNN4, HMGA2, SPARC, NSUN2, DHX15, CD63, TCOF1, ERRFI1, ARHGEF2, ZFP36L2, PITPNC1, NIBAN2, NPM1, CEP170, UBE2S, VIM, RCAN1, FAM20C, ERCC1, ZMYND8, SH3BGRL3, NDE1, TAGLN2, TRIOBP,
SMS, SINHCAF, STK17A, ITGB8, MAFK, RTN4, MT2A, ARHGEF1, LOXL4, MMP16, PA2G4, ZBTB38, DUSP4, FASTKD4, YBX3, TLE4, IER3, CSNK1E, TNC, SRSF1, YBX1, FRMD8, ALDH1A3
